# deltamethrin 40585 rat GSE7955 sample 3419

Organism: Rattus norvegicus
Source: Enrichr library Drug Perturbations from GEO
Set type: genes differentially expressed after treatment with a drug or compound
Resource: http://www.ncbi.nlm.nih.gov/geo/

Up-regulated or higher (290):
Ppp1r2, Txnl4b, Acyp2, Rmp24, Noc3l, Med15, Slc47a1, C20h22orf15, Mthfd1l, Slc38a2, Rab3gap1, Smim29, Zc3h6, Tpbg, Cdc73, Mgp, Shisa3, Wfdc1, Cmss1, Pdyn, Ric8a, Polr2c, Ankrd24, Tjap1, Hps6,
Ubxn11, Uchl3, Med10, Dok5, Ube4b, Serping1, Smpd4, Dcc, Prh1, Ccn3, Tmem9b, Pigu, Pfdn4, Mapk11, Chac2, Coq2, Ccn2, Etl4, Tmem33, Taf11, Cbll1, Ccng2, Pbx3, Ldb2, Nfyc,
Nckipsd, Ap3s1, Trappc12, Eipr1, Tubgcp3, Rell1, Acd, Wdr54, LOC682708, Naa20, Nabp1, Znhit3, Klf13, Tram1l1, Rrp7a, Cript, Nrg4, Fcrl2, Rfk, Gpd1, Clns1a, Cga, Crh, Leprotl1, Grp,
Mgst1, Ribc2, Polr2k, Wdr70, Ubl3, Psmg3, Nkx2-3, Nts, Vps45, Gjb2, Sez6, Zc3h12a, Rbm14, Fnip1, Rbbp4l1, Lypla1, Ptpn21, Bckdha, Pank1, Ccnc, Rrs1, Tfcp2l1, Ppm1d, Rab40b, Mustn1,
Arl16, Rprml, Rnf111, LOC100911349, Mier3, Osgin2, Bphl, Trpc3, Spice1, Plekha3, Rint1, C2cd3, Abtb1, Fosb, Surf1, Siglecf, C3, Serf1, Osbpl5, Igfbpl1, Prdm4, Chchd1, Stoml2, Mettl5, Tgfbrap1,
Rbm15, Mmgt1, Tspan8, Trub1, Tuba8, Fbxl22, Fstl4, Jag1, Gnptab, Hebp1, Wbp11, Malsu1, Ackr3, Tmem119, Ackr1, Golph3, Slc25a16, Cdhr1, Anxa4, Dcun1d5, Lmbr1, Hsf1, Tnfrsf21, Amigo1, Abracl,
Coasy, Fhip2a, Bag4, Oscp1, Marchf11, Apol9a, Synpr, Arl8b, Mfap3, Msra, Galk2, Lsm5, Smim26, Sgk1, Pxmp4, Fgf17, Sult1a1, Tvp23b, Acp6, RT1-CE16, Mex3b, Mef2c, Tsc22d3, Mzt1, Tmem68,
Nedd4l, Lsm8, Mtmr11, Ppp1r13b, Nip7, Lnx1, Pex11b, Tamm41, Tspan12, Uba5, Hikeshi, Crhbp, Noct, Akr7a2, Thap7, Zfp40, Tagln, Xdh, Pecr, Aup1, Npy1r, Babam2, Runx1, Ncan, Mmadhc,
Churc1, Fundc1, Rasgrp1, Rnf8, Ythdf2, Nrbf2, Fubp3, Nat8f3, Dtwd2, Mmaa, Ada, Bud23, Fkbp3, Cst6, Alas1, Kctd14, Fbf1, Dhx16, Lysmd2, Rpl22l1, P3h3, Nudt11, Mcub, Ramp3, Creb3,
Ube2j1, Lrg1, Nsmce2, Opn3, Urb1, Cys1, Tedc1, Tmem126a, Lurap1l, Trappc14, Smim7, Rpa3, Mgat2, Gipc1, Rbis, Mtres1, Cry1, Hs2st1, Ackr4, Phf5a, Akirin2, Fhl2, Camk1g, Pip4p2, Man1a1,
Mob2, Cog4, Pnpo, Gucd1, Emc8, Acta1, Kcns3, Eid1, Prkacb, Syn2, LOC100912205, Kcnv1, Utp25, Hspb1, Ube2w, Nipa2, Sf3b6, Pou3f1, Lratd1, Herpud1, Zfp654, B3galnt1, Rabggtb, Dmac1, LOC100912041,
Ttc8, Cmc1, Lpl, Cpne4, Tmem168, Bag2, Dcun1d2, Fkbp5, Pik3r1, Tle1, Btbd9, Vps35l, Msl3l2, Ddx39a, Tacr3

Down-regulated or lower (310):
Aagab, Abcb1a, Ace2, Acsf2, Acvr1c, Adgrl1, Adrm1, Aff4, Agap2, Ago2, Ahi1, Akap5, Akr1c3, Amer2, Ankfy1, Ankrd11, Apc, Apoc1, Aqp1, Aqp9, Arc, Arhgef12, Astn2, Atf5, Atn1,
Atp1a3, Atp1b2, Atxn1, Bcas1, Bcl2, Begain, Bfsp1, Bmpr2, Bod1l1, Bst2, Cabp1, Cacna2d1, Cacnb3, Cacng8, Camk2a, Camk4, Caskin2, Ccdc47, Ccnd2, Ccnl1, Cd53, Cdk5r2, Cemip2, Chd7, Chst2,
Chtf8, Cit, Cldn2, Clk1, Cnbd2, Cnih2, Cntf, Cntln, Col1a1, Cplx2, Cpxm1, Cspg5, Csrnp3, Cst9l, Cuedc1, Cwc25, Cxxc4, Cyp2b3, Cyp2j10, Ddc, Ddx6, Dhx9, Dio2, Diras1, Diras3,
Dlgap3, Dlk1, Dpysl3, Dusp1, Dusp19, Ednrb, Eeig2, Efcab14, Egr1, Eif3a, Emc2, Emcn, Eml2, Enpp2, Epha5, Epn1, Erg, Ermn, Ewsr1, Ezr, F5, Fa2h, Fabp7, Faim2, Fam171a2,
Fam180a, Fam219a, Fbxo15, Fgf2, Fli1, Folr1, Fos, Gabrb2, Gabrg1, Ggnbp2, Gnai2, Gnao1, Gria1, Gria3, Grm2, Gsk3a, Gsk3b, Gzmk, Hcn2, Hes1, Hipk2, Hmgcs1, Hmgcs2, Hsd11b2, Hsp90aa1,
Hsp90b1, Hspa4, Hyou1, Idi1, Ier2, Ier5l, Junb, Kcnab2, Kcnj3, Kcnn1, Kdm5a, Kdm6b, Kif1a, Kif5a, Kif5b, Kif5c, Klf10, Klf4, Klhl9, Klk6, Kmt2e, Kras, Krt8, Ktn1, Lamb3,
Limch1, LOC100361467, Auts2, Peg3, LOC100911285, LOC100912086, LOC100912093, LOC100912383, LOC100912727, LOC257642, LOC366772, LOC679630, Nom1, LOC686862, LOC687839, LOC687994, Zfp106, Lrrc7, Lsamp, Map1a, Map2, Maz, Metrn, Mfap3l, Mfrp,
Mia3, mt-Co1, Mtcl2, Myo5a, N4bp1, Nacc1, Nap1l5, Nfic, Notch3, Nqo2, Nr1d1, Nr4a1, Nrxn1, Nrxn2, Nt5dc1, Nucleolin, Nufip2, Opcml, Oxt, P3h4, Pa2g4, Pafah1b1, Paqr9, Pcdh7, Pcdha13,
Pcm1, Pex5l, Phkb, Pianp, Plaa, Plag1, Plcb4, Pnma8b, Ppp1r12a, Ppp1r9a, Prok1, Prom1, Psd, Ptk2b, Ptprz1, Qki, Rab3il1, Raph1, Rasgrp3, Rb1cc1, Rbm25, Rdx, Larp4-ps1, C10h17orf75, Rhd,
Rida, Rlf, Rnf6, Rora, Rph3a, Rpl17, Rps6kb1, Rsf1, Scaf1, Selenow, Setd5, Sf3b1, Sgcb, Sh3bgrl, Slc17a7, Slc24a2, Slc4a2, Slc4a4, Slc5a5, Slc8a2, SLCO1A2, Slco1a5, Slf2, Sltm, Smim15,
Snhg11, Sostdc1, Sparc, Spock2, Spop, Spryd3, Spsb2, Sqle, Srek1, Stbd1, Stk17b, Ston2, Syngap1, Syt11, Syt12, Tanc2, Taok1, Tet3, Tfrc, Thoc1, Thsd7a, Tiparp, Tnfrsf11a, Tnr, Tpr,
Tra2a, Trio, Tsn, Tspyl4, Ttc39a, Ttll7, Ttr, Tubb4a, Ube2q2, Ubn2, Unc13c, Unc5b, Usp18, Usp33, Usp7, Vamp2, Vat1, Vcam1, Vof16, Wdr33, Wnt16, Xiap, Xpnpep3, Zbtb41, Zc3h7b,
Zdhhc20, Zeb1, Zfp146, Zfp189, Zfp365, Zfp57, Zfp597, ZH16, Zic1, Zkscan3

Study: GSE7955
